Gene list: CDK9 knockdown 96h A375
Species: Homo sapiens
Database: Enrichr library L1000 Kinase and GPCR Perturbations
Set type: genes differentially expressed after knockdown, knockout, mutation or overexpression of the named gene
Resource: https://clue.io/

Up-regulated or higher (300):
A4GALT, ABCA6, ABL2, ADAM18, ADAM7, ADAMTS6, ADGB, ADGRB2, AFF4, AGGF1, AGPAT4, APC2, APLP2, ARFGAP3, ARFGEF2, ARHGDIG, ARNT, ASIC4, ASPH, ATPAF2, B4GALT1, BAG5, BAZ2A, BCAS4, BFSP2,
BHLHE40, BMP7, BRS3, BTG4, BTN2A1, C5AR2, CACNA1E, CALCR, CARTPT, CCDC33, CCDC87, CCDC90B, CCDC93, CD28, CD68, CDADC1, CDH15, CDKL2, CDKN1A, CEACAM21, CEP112, CFAP46, CIZ1, CLK3, COL11A2,
COL19A1, COLEC10, COPS8, CRYBA4, CSNK1G1, CT62, CTNNA1, CXCR5, CYB561, CYP2B6, CYP2W1, DDIT3, DENND2A, DHRS12, DIPK2B, DLX6, DOCK3, DRC3, DRD2, DTNB, DVL2, EDA, EFCAB6, ENOX2, ENTREP2,
EPN1, ESR2, FABP3, FAM182A, FAM182B, FAM76A, FGD2, FGF5, FHOD3, FKBP2, FLJ13224, FLJ20712, FN3K, FOXC2, FOXL1, FSCN2, FZD9, GADD45A, GAS8-AS1, GDNF, GID4, GIT2, GJA4, GJA5, GK2,
GNPDA1, GPN3, GPR162, GPR25, GRIP1, H2AC18, H2AP, H2BC11, H3C6, H4C7, HCN4, HDAC11, HERC6, HES2, HLA-DRB6, HR44, HS3ST3B1, HTR3B, ID2, IFNA14, IFT81, JAK3, JHY, KCNA1, KCNG1,
KIAA1654, KIF25-AS1, KIR2DL2, KLF17P1, KLHL22, KLHL35, KLKB1, LBX1, LCP2, LCT, LILRA5, LLPH, LOC100131825, LRP2, LRRC3, LUZP4, LY6G6D, LY6G6E, LY9, LZTS1, MAP2K5, MAP2K7, MAPK4, MAU2, MC3R,
MED9, METTL1, MFN2, MGC2889, MIR622, MLL4, MLLT1, MMP24, MMP27, MSI1, MTNR1A, MUC6, MYF5, MYH3, MYH7B, MYO7B, NEK3, NEUROG3, NFATC1, NFS1, NFYA, NPBWR2, NPPA, NPY4R, NXPH3,
ODF1, OLIG2, OR12D3, OR2F1, OR7C1, OR7E156P, OR7E19P, OSBPL2, PAGE4, PARD6B, PAX4, PAX8, PCDHA3, PCDHA5, PCDHB11, PCDHB6, PCDHB8, PCDHGA11, PDE1B, PDE6A, PDGFB, PGK2, PI4KB, PIP4K2B, PIWIL2,
PJA2, PLA2R1, PLCB2, PLSCR2, PLXNB3, POM121L2, PPP1R7, PPP4R2, PRKAR1B, PRKCE, PRKG1, PRLR, PRO2012, PRPF6, PRR34, PTGIS, PTPN11, PTPRR, PVT1, PYGO1, R3HCC1L, RBMXL2, RCBTB1, RDH8, RGS6,
RNF17, RNF31, RSPH14, SAYSD1, SDHAP1, SEC14L3, SEPTIN9, SERHL2, SERPINA5, SGTA, SIGLEC7, SIK3, SIKE1, SLC12A4, SLC22A17, SLC23A2, SLC25A24, SLC25A30, SLC4A5, SLC7A2, SLC9A2, SLC9A7, SLITRK3, SMAD4, SMG6,
SNN, SNTB2, SOX1, SOX21, SPATA2, SPINT2, SPMAP2, SRD5A1, STAG3L4, STIM1, STK38L, SYNE2, SYNGR4, SYT12, TACR1, TAOK3, TAPBPL, TBL1Y, TBX1, TEX13A, TEX28, THOC5, THRB, TIAM2, TIPARP,
TNP1, TOP6BL, TPGS2, TRAP1, TTC12, TTC22, TUBGCP2, ULBP1, UNC5C, USP29, VIM, VPS45, WIF1, WSCD2, ZNF154, ZNF200, ZNF221, ZNF224, ZNF343, ZNF460, ZNF549, ZNF571, ZNF79, ZNF821, ZSWIM8

Down-regulated or lower (300):
PAX3, ATF7IP2, GPRC5B, SEC61A2, PBX2, USP16, IQSEC1, PGS1, DCAF8, FASTK, PLK4, EXO1, HSD17B11, SNRPC, CDC42EP2, RBM4B, GCFC2, NR0B2, ATP8B2, PLK3, NPTX1, PAXBP1, SACK1E, PEX3, ANO1,
AUP1, SLC25A14, AFG2B, TTC17, HOXB2, RCE1, YARS2, RHCE, TSR3, LSAMP, ZNF197, ABT1, RNF34, RABL6, NDUFS1, RINT1, CCND3, PRSS22, TYW2, RPLP0, PSMD5, NCS1, PPT2, LLGL1, EIF4G1,
THAP12, ZBTB39, RIOK3, AFF1, ERO1B, SLC26A6, C5orf15, USP14, MTHFR, TYW1, GLDC, SCGB2A1, RFC2, APP, ING3, POLR1G, GAL3ST4, TFCP2, TAF9B, CLEC2B, ZKSCAN7, DDX47, SAP30, RAD54L, DLEU2,
MACROD1, ZNF41, APTX, TSPO2, TTC38, DNAJC8, COX11, ELP6, SRSF10, SPHK2, PSMC2, RNF8, PBK, KIF5C, LPAR2, USP4, LRCH3, SPCS1, MAP3K14, MT1G, ASH2L, FANCA, NCAPH, TFR2, TIMELESS,
NOL6, URB2, CENPS, AAGAB, WRN, NKRF, ABCB6, KIAA0586, BORCS8, ERO1A, BAHD1, ZNF24, TARDBP, UMPS, SRP19, RPL32, CHAT, POLG, MOS, ATP5PO, CDC27, PRAMEF11, SNAPC3, VAMP2, NDC1,
NDUFA5, STARD8, UBR5, TMEM158, MICOS10P1, EPB41L2, PALB2, NDUFB6, DONSON, LOC100507284, NR2F6, WDR74, PTGER3, SOX4, NECTIN1, RPLP1, DTYMK, CRYZ, MRM1, AKTIP, MTF1, SRSF4, KIF1B, MYNN, PHC3,
HEATR3, ATAD5, EEF1E1, TAF1A, PELP1, TNFRSF8, KLHL4, WFDC8, FBXW7, SNIP1, JRK, SHB, PRIM1, KRT37, CDC25C, ERI3, SEC24A, TP53BP2, AUNIP, POLR3B, CYP4A22, CTDSPL, KEAP1, ROS1, CDC7,
ATF7IP, WWOX, ASMT, NIPSNAP1, ELF2, SEMA6C, ZNF184, PHF20L1, NFKBIB, FEN1, METAP2, FSTL4, GEMIN6, POLR2K, DNA2, GINS3, PITPNM3, MTIF2, COMMD10, RAP2B, SUPV3L1, SPON2, ALB, GABRD, PCMT1,
TBC1D10B, UCP3, SPTBN4, VN1R1, COPS7B, PDCD2, GRIP2, IDE, GALNT1, GPR15, BAK1, NIPA2, HOXB3, ASMTL-AS1, SMNDC1, WDCP, COQ3, PLEKHM1, ITSN1, FKBP14, SLC5A5, BRF2, APOOL, CDH16, DAPP1,
BANF1, PEX11A, GLI3, RPL23A, SMIM8, ERMP1, AHI1, CYB5R4, PPM1B, SLC15A2, SUPT7L, GABPA, NCLN, HTR1D, PKN2, CELF1, TOMM70, FARS2, BABAM1, MRPS18B, ZKSCAN4, EIF2B1, TAPT1, FECH, VPS33B,
YJU2B, WBP11, RFX7, ECT2, MRPL13, ZFP37, PKMYT1, SENP3, UBE2D4, ANP32CP, FAM193B, PTCD1, BRCA1, GSK3A, UBN1, ESPL1, MAPK1IP1L, LPCAT3, NR2C1, PIK3C2G, QRICH1, C5orf22, CDK11A, APRT, LSM2,
RAD17, YTHDC2, RTL8A, DTX2P1-UPK3BP1-PMS2P11, SARS2, KRTAP5-9, RRM2, RANBP1, CSNK1A1, AZGP1P1, ZIC4, NRG1, POP1, PTPN18, ZNF142, MPDU1, RFC5, SULT4A1, RBM6, KIF18B, SCP2, ADGRE3, FHL3, MMP8, GLMN
